Gene list: Tirabrutinib (hydrochloride)_hTERT-HPNE
Species: Homo sapiens
Database: Harmonizome dataset Tahoe Therapeutics Tahoe 100M Perturbation Atlas
Description: Tirabrutinib (hydrochloride) perturbation in hTERT-HPNE cell line (Tahoe Therapeutics)
Set type: drug perturbation
Association: gene-drug perturbation associations by differential expression of gene following drug perturbation
Measurement: gene expression by RNA-seq

Increased expression (100):
FN1, HSPA5, VIM, HLA-B, B2M, HSP90B1, MYH9, GOLGA4, EEF2, ADM, CALR, FTH1, FTL, TM4SF1, RPS6, TPT1, SOD2, EIF1, PTMA, MT2A, HLA-A, CALU, PABPC1, P4HB, COL6A1,
HSP90AB1, SLC2A3, SPAG9, STC1, CANX, PRRC2C, RPL11, TTC3, RPS12, HLA-E, BNIP3L, GBE1, P4HA1, PPP1R15A, RPS8, SFTPA2, YBX1, AKAP9, RPS19, RPL19, ALCAM, SEC31A, BHLHE40, POTEF, GAPDH,
NUP58, ERO1A, FLNA, GOLGB1, DST, PDIA3, TPM4, RPL37A, RPS13, FAM13A, STC2, EIF3A, RND3, GFPT1, RBPJ, RPL12, NPM1, RPLP1, HILPDA, NAP1L1, LMNA, BRD2, RPS4X, SPARC, RPL23,
SF3B2, TMF1, COPA, MDM2, HNRNPU, CRIM1, SRRM2, DSCAM, OPTN, ENO1, UGCG, TNKS, RPS11, FNIP1, KDM3A, TFPI2, PPFIA1, TPM2, SQSTM1, TRIO, HELZ, SPTBN1, RPL5, NPTX1, ATF4

Decreased expression (100):
- COL6A3 (collagen type VI alpha 3 chain)
- NALF1 (NALCN channel auxiliary factor 1)
- HMGA2 (high mobility group AT-hook 2)
- ADGRB3 (adhesion G protein-coupled receptor B3)
- INHBA (inhibin subunit beta A)
- ATP13A3 (ATPase 13A3)
- OXR1 (oxidation resistance 1)
- ADAMTS12 (ADAM metallopeptidase with thrombospondin type 1 motif 12)
- FNDC3B (fibronectin type III domain containing 3B)
- PDE3A (phosphodiesterase 3A)
- EGFR (epidermal growth factor receptor)
- NAV1 (neuron navigator 1)
- LOXL2 (lysyl oxidase like 2)
- MAP4K4 (mitogen-activated protein kinase kinase kinase kinase 4)
- COL1A2 (collagen type I alpha 2 chain)
- MYO10 (myosin X)
- RAI14 (retinoic acid induced 14)
- MMAB (metabolism of cobalamin associated B)
- DCBLD2 (discoidin, CUB and LCCL domain containing 2)
- PITPNC1 (phosphatidylinositol transfer protein cytoplasmic 1)
- ABI3BP (ABI family member 3 binding protein)
- GLIS3 (GLIS family zinc finger 3)
- UACA (uveal autoantigen with coiled-coil domains and ankyrin repeats)
- TFPI (tissue factor pathway inhibitor)
- FRMD4A (FERM domain containing 4A)
- CD44 (CD44 molecule (IN blood group))
- SMAD3 (SMAD family member 3)
- AKAP12 (A-kinase anchoring protein 12)
- SGIP1 (SH3GL interacting endocytic adaptor 1)
- EXT1 (exostosin glycosyltransferase 1)
- COL1A1 (collagen type I alpha 1 chain)
- ASPH (aspartate beta-hydroxylase)
- PLPP3 (phospholipid phosphatase 3)
- ADAMTS16 (ADAM metallopeptidase with thrombospondin type 1 motif 16)
- DIAPH2 (diaphanous related formin 2)
- OSMR (oncostatin M receptor)
- ELL2 (elongation factor for RNA polymerase II 2)
- JARID2 (jumonji and AT-rich interaction domain containing 2)
- PDE8A (phosphodiesterase 8A)
- RFX8 (regulatory factor X8)
- ADAMTS6 (ADAM metallopeptidase with thrombospondin type 1 motif 6)
- ARHGAP24 (Rho GTPase activating protein 24)
- COL5A3 (collagen type V alpha 3 chain)
- FRMD6 (FERM domain containing 6)
- TSHZ3 (teashirt zinc finger homeobox 3)
- ZEB1 (zinc finger E-box binding homeobox 1)
- RUNX1 (RUNX family transcription factor 1)
- WNT5A (Wnt family member 5A)
- SPRED2 (sprouty related EVH1 domain containing 2)
- KIAA1549L (KIAA1549 like)
- PLOD2 (procollagen-lysine,2-oxoglutarate 5-dioxygenase 2)
- PDGFRB (platelet derived growth factor receptor beta)
- PDE4B (phosphodiesterase 4B)
- PHLDA1 (pleckstrin homology like domain family A member 1)
- NT5E (5'-nucleotidase ecto)
- LHFPL2 (LHFPL tetraspan subfamily member 2)
- SPRY4 (sprouty RTK signaling antagonist 4)
- MTSS1 (MTSS I-BAR domain containing 1)
- RAPGEF2 (Rap guanine nucleotide exchange factor 2)
- CCDC102B (coiled-coil domain containing 102B)
- CPA6 (carboxypeptidase A6)
- ITGA3 (integrin subunit alpha 3)
- EPAS1 (endothelial PAS domain protein 1)
- SASH1 (SAM and SH3 domain containing 1)
- SPRED1 (sprouty related EVH1 domain containing 1)
- PTPN12 (protein tyrosine phosphatase non-receptor type 12)
- VPS13B (vacuolar protein sorting 13 homolog B)
- SOCS5 (suppressor of cytokine signaling 5)
- LAMC1 (laminin subunit gamma 1)
- MICAL2 (microtubule associated monooxygenase, calponin and LIM domain containing 2)
- PARVA (parvin alpha)
- LTBP1 (latent transforming growth factor beta binding protein 1)
- RNF152 (ring finger protein 152)
- ITGA2 (integrin subunit alpha 2)
- SEPTIN11 (septin 11)
- MAML2 (mastermind like transcriptional coactivator 2)
- PCBP3 (poly(rC) binding protein 3)
- GREM1 (gremlin 1, DAN family BMP antagonist)
- LOX (lysyl oxidase)
- NAA16 (N-alpha-acetyltransferase 16, NatA auxiliary subunit)
- COL6A2 (collagen type VI alpha 2 chain)
- PAPPA (pappalysin 1)
- BAALC (BAALC binder of MAP3K1 and KLF4)
- COL8A1 (collagen type VIII alpha 1 chain)
- SIPA1L3 (signal induced proliferation associated 1 like 3)
- PAMR1 (peptidase domain containing associated with muscle regeneration 1)
- VCL (vinculin)
- NRP1 (neuropilin 1)
- FBXL17 (F-box and leucine rich repeat protein 17)
- PPFIBP1 (PPFIB scaffold protein 1)
- KLF7 (KLF transcription factor 7)
- BBS9 (Bardet-Biedl syndrome 9)
- VEGFC (vascular endothelial growth factor C)
- CD59 (CD59 molecule (CD59 blood group))
- HS3ST3A1 (heparan sulfate-glucosamine 3-sulfotransferase 3A1)
- MMP1 (matrix metallopeptidase 1)
- THBS2 (thrombospondin 2)
- SLC6A6 (solute carrier family 6 member 6)
- PHC2 (polyhomeotic homolog 2)
- SMOX (spermine oxidase)
